Organism: Mus musculus
Source: Enrichr library RNAseq Automatic GEO Signatures Mouse
Set type: genes differentially expressed between conditions of a GEO RNA-seq study

Up-regulated or higher (250):
Aatf, Abhd3, Acadl, Acy1, Adgre1, Adk, ADSS, Alcam, Aldh18a1, Amigo2, Apex1, Apol7b, Arg1, Arhgap6, Ascc1, Aspa, Asph, Atic, Atp5mj, Bcap29, Bcl2a1b, Btg3, Bzw2, C1ra, C1rl,
C77370, Cables1, Cad, Calr, Cav1, Ccr3, Cd200r3, Cd200r4, Cd24a, Cd55, Cd5l, Cd8a, Cdca7l, Clec1b, Clec4g, Colec12, Cpeb3, Cped1, Cracd, Creb5, Crtap, Scp2, Ctps1, Ctse, Cuedc1,
Dars1, Ddah2, Ddx10, Dennd2d, Dkc1, Dnajc10, Dtwd1, Ebna1bp2, Eef1g, Eeig1, Egln3, Eif2ak1, Eif2b2, Eif2s1, Elac2, Elp3, Emb, Epas1, Eprs1, Etf1, Evi5, Ext2, F10, Fabp4, Fabp5,
Fam162a, Fbl, Fgfr1, Fyn, Galnt18, Garnl3, Gata6, Gbp2b, Gbp3, Gca, Gcnt1, Gfpt2, Glb1, Gm10221, Gm10275, Gm14434, GM15662, Gm31520, Gm4332, Gm8203, Gpat3, Greb1l, Gtf2h5, Gusb, Heatr3,
Hdc, Hmgn1, Hnrnpa3, Hnrnpc, Htatsf1, Icam2, Impdh2, Ipo4, Itga6, Itgb1, Itgb2, Jpt1, Khk, Klhl6, Krr1, Lair1, Lama3, Lars2, Ldha, Lpl, Lrpprc, Lrrc32, Ltbp1, Mcm6, Mcu,
Mesd, Mmp27, Mplkip, Mrpl42, Mthfd1, Mybbp1a, Myh7, Mylk3, Myo1d, Nck2, Ndufb9, Nedd4, Nenf, Nfil3, Nifk, Nomo1, Nop14, Nop58, Nrap, Nucb2, Nup107, Nutf2, Oaf, Ocln, Odc1,
Osbpl1a, P2ry14, P4ha2, Pdcd4, Pdia5, Pdia6, Pdlim1, Pebp1, Pelp1, Pfkl, Pgam1, Pi16, Pkib, Pla2g7, Plxdc2, Poglut2, Polr2f, Polr3gl, Ppm1h, Ppp3ca, Prdx6, Prkca, Prmt7, Prokr1, Pros1,
Prps1, Prps2, Prtg, Psma8, Pspc1, Pter, Ptgs1, Pum3, Pwp2, Pyurf, Rab27a, Ranbp1, Rarb, Rcn1, Rida, Riox1, Rpl12, Rpl14-ps1, Rpl17-ps5, Rpl22l1, Rpl23a-ps3, Rpl38, Rpl39, Rpl9, Rpl9-ps6,
Rpn2, Rps12, Rps13-ps2, Rps17, Rps21, Rps6, Rps7, Rps8, Rrp15, S2bpcox16, Scamp1, Sla, Sfxn1, Spp1, Sh3kbp1, Skp1, Slc19a1, Slc39a10, Slc7a5, Snrpd3, Srgn, Srp54a, St14, St3gal5, Stard13,
Suclg1, Swi5, Tagln2, Tdo2, Tfpi, Tlr13, Tm2d1, Tmem107, Tmem38b, Tmem98, Tnfaip8, Tnfsf14, Tnik, Tomm7, Tox2, Trib2, Trmt10b, Tspan7, Ttc27, Ube2ql1, Vmn2r26, Xrcc6, Ybx3, Zfp600, Zfp783

Down-regulated or lower (250):
Slfn4, Nrp2, Ank2, Dclk2, Adcy7, Setd1b, Ptger2, Junb, Tns2, Arhgef10, Sertad1, Slamf9, Mtcl2, Slc6a6, Mrc1, Inppl1, Marcksl1, Clec4a1, Gltp, Inf2, Cbr2, Phldb1, Fnbp1, Rcn3, Fcrl2,
H2-DMb2, Tns1, Tlr9, Furin, Fcna, A530064D06RIK, Anxa5, Gnpda1, Mdga1, H2-Aa, Atn1, Camta2, Niban1, Ptprs, Plxna1, Gadd45b, Gas6, Siglec1, Ryr1, Atp8b4, Hr, Cd163, Tnfaip2, Ltb4r1, Mcoln1,
Ankrd13b, Kmt5c, Zfp385a, Rtl5, Tlr8, Nlrp1c-ps, Tenm4, Rab11fip1, Cxcr5, Fcgrt, Apoc4, Nectin1, Crtc2, Igfbp4, Gsn, Lims2, Cd300ld4, Dvl3, Ccl6, Mast3, Per3, Entrep1, Iglv1, Adnp, Scamp5,
Cd79b, Pgap6, Cnn2, Fcho1, Plxna4, Wnk2, Hdac5, H2-DMb1, Foxred2, Cyp4f18, Acss1, Hpgd, Gm1972, Clcf1, Spn, Plxnd1, Ccdc170, Padi2, Zfp36l2, Zfp703, F830016B08Rik, Hepacam2, Nuak1, P2ry6, Dact1,
Ablim1, Tmcc2, Slc28a2b, Cdc25b, Nlrp1b, Tchh, Ankrd13d, Ptpn22, Erf, Cacna1e, Aff3, Mmp9, Blk, Coro1a, Pianp, Dmpk, Skint3, Rilpl2, Nfatc2, Slc9a9, Gpatch2l, Ltbp3, H2-Eb1, Ankrd12, Zfyve28,
Ighm, Cd209f, Fpr1, Adgrf5, Slc22a30, Ciita, Trpv4, Ppp1r16b, Cd79a, Ramp3, Pias3, Nab2, Plekho1, Map4k1, H2-Ab1, Thsd4, Bcl9l, Skil, Pstpip1, Itgal, Upb1, Fxyd2, Csf2ra, Cd74, Ccnd2,
Sema4b, Scd1, Cfap43, Slc30a1, Csdc2, Gm28035, Folr2, 1700025G04Rik, Ear2, Sned1, Jup, Sema4a, Scml4, Pitpnm1, Dstyk, Slc28a2, Clec4a2, Orai1, Pik3cd, Rasgrp1, Acox3, Arhgef37, Fgd2, Dna2, Nabp1,
Icosl, Cnn3, Nlrp1a, Igkc, Gnb3, Akt3, Igsf9, CAAA01147332.1, Sik3, Ndnf, Tnip3, Traf1, Slc39a12, Arhgap4, Diras2, Rasal2, Abca1, Znrf1, Tmem51, Wdr62, Tnfrsf11a, Cd2, Gm11110, Marveld1, Map1s,
Zbtb42, Nipal1, Nfat5, Apoe, Tbc1d9, Evl, Batf3, Apoc2, Retnla, Plekhg2, Marco, Slc9a4, Cebpd, Hal, Cd226, Kcnk5, Rnf150, Slc13a3, Irf2bp2, Pik3c2b, Rasgef1b, Plbd1, Axl, St6galnac6, Arhgap17,
Ifi206, Glis2, Ms4a6b, Rell1, Arhgap31, Sh3pxd2a, St8sia6, Vps9d1, Rassf2, Tns3, Sema6d, Gfra2, Gpr132, Socs6, Psd, Cd209g, Smox, Ephx1, Adgrg5, Ccr2, Ifi27l2a, Ifngr1, Ramp1, Zeb1, Tmem154

Gene list: Profile Wild-Type Zeb1 Peritoneal GSE103830 1
Study: GSE103830
